Organism: Homo sapiens
Source: Enrichr library RummaGEO DrugPerturbations 2025
Set type: genes differentially expressed after treatment with a drug or compound
Resource: https://rummageo.com/

Up-regulated or higher (723):
LRRFIP1 F3 BRD2 POU2F2 BOD1L1 WDR43 STIP1 HNRNPH1 C8orf44-SGK3 NEDD4L EMP2 ANKRD11 TRABD2B TNFAIP6 ZBTB38 COA7 GPR156 EP300 RANBP1 LYAR CEMIP LAMA4 DDX42 AKAP12 DNAJC3
PTPMT1 EPAS1 ACTR3 FOXP4 N4BP2 TNFAIP3 CNOT12 JHY HNRNPDL TMEM131 ZNF326 CDV3 APBB1IP C1QTNF1 HIVEP2 ABTB2 ZNF710 INHBA TNFRSF10D GOLGA4 CXCL2 MFSD2A TGM2 NAV3 RBM6
MAT2A WNT16 POTEF NDRG1 CDK12 ITGA1 GBP1 PTPRF MRM2 MTCL1 PHLDA2 MUC13 NALF1 GPAM CLIC1 ANTXR2 PTPRE CMTM3 MAPK6 GABPB1 PRICKLE3 TMEM132A ZBTB2 CPT1A NUP62
ECE1 NHERF2 NCR3LG1 KIAA0930 SMG5 C1S SLC39A14 NETO2 ZNF469 CCDC88C ATP11A CHAF1A H1-0 UHRF1 AMIGO2 LRIG1 CDH2 YWHAG CEBPZ ORC6 PALM2AKAP2 AGRN SALL1 STC1 CREBBP
PRNP DNAJC1 HOXA3 FGFRL1 NUAK1 HSP90AB1 ACIN1 RUNX1T1 KRI1 MCM4 CCDC47 H2AC11 CPEB4 CFH CXCL6 NOL4L RAB36 SRSF6 DNTTIP2 CREG1 SF1 SNCA BDH1 PDE4DIP GATAD2A
PRMT2IP DBN1 PCNX1 RRBP1 TPO HMGA2 WWC2 DNMT1 SACS TOMM40 CKAP2L RFLNA ROBO1 PAF1 PTPRN ANKLE2 EIF4G1 FKBP4 BMP2 PPIF H2AC14 ZC3H12A HIVEP3 SVIP ITGA6
NAB1 NCAPG SEMA3D ATP2A2 DDX54 PPRC1 SLC39A8 C4orf54 MYH9 ELOVL6 CSF3 NAMPT DIDO1 SYT12 SEMA4B PIGU SERPINH1 TSR1 BCL3 RPP14 MSH6 AKR1B1 SLC1A3 SMG6 CLMP
ARHGAP11A TAGLN CRISPLD2 STIL HLA-DRB3 SRSF3 COL27A1 COL10A1 SFPQ BDKRB2 KRT86 LUM NPIPA3 EPB41L3 MYO1B UBTF JPT2 ALOX5AP BRD1 SPOCD1 COL4A1 ITGB3 ANXA8L1 DNAJC5 MYOCD
IGF1R DHRS3 TRAPPC10 PROSER2 PRPF4 IGF2BP1 CSRP1 SLC4A4 XYLT1 CCT2 FGF13 GNL3L FYB1 SMC3 GMNC GOLGA8O EXD2 FOXF1 THSD1 CENPE AGAP1 H3C7 BCL11A ABCF1 FTH1
G3BP1 CCDC149 PNPT1 CTTNBP2 MATN3 CLUH TOP1 UBE2G2 VDR MMP3 RRS1 RNF212 UPF1 TCP1 REL KLHL21 SDC4 SORD KRT18 FUS SAFB NIP7 ADAM19 MYH10 NOP58
SLC3A2 STARD8 MRTO4 PTPN12 NOP56 VASP JARID2 PHRF1 THBS1 FAM167A LRCH2 TPM2 CREM UBAP2 SERPINB8 ZBED3 PLXNA1 RANBP2 B4GALNT1 DNAJB6 NDST1 DNAH5 DNAJC11 CD9 FMNL3
BRIP1 GFPT2 POLR1G ACAA2 SLC16A3 SLC7A5 CGB5 PCNT LRIG3 SEMA7A LMNB2 EIF4G2 TRABD2A EGFR PTGFRN ACTN4 VEGFC TRIM2 MCL1 JMJD8 SLTM HSD11B1 ADAMTS3 PFKFB3 HERC6
ABHD2 EHD4 WNT5A MTR SAA2 NT5E SRSF5 CD55 VEGFA FLNB ANKRD40 CCAR1 DMBT1 PTBP1 PLOD1 INCENP IL4R DHRS2 CENPF KTN1 BICD2 TWNK CES3 SART1 KCNJ15
ALG2 POM121C PDE4B AUP1 HSPA8 TRIM14 CXCL8 ENC1 DNAJC9 OSMR DDX5 NRP2 ZNF177 SLC25A37 PROKR2 GET4 BRIX1 SLC30A1 SIPA1L3 ABLIM3 KIF23 TFRC HEXA NUP153 HCFC1
UPF2 H2BC18 RAB11FIP1 FGF7 ARID1A APOA1 NAA11 SUN2 LUZP1 IRAK2 JMJD6 CCL2 PLAC8 NUAK2 PSMD2 NUDC RBL1 SPECC1 PTMA RREB1 MAFF GBP2 MTCL2 RPL7L1 MCM7
SMC4 MYO9B MDC1 ABHD3 ADAMTS4 CD82 TUFT1 MYADM ADAM12 ALDH1A3 CXCL3 SP140 CLSPN C3 LUC7L CD274 UBB NEDD4 GAN CDK6 IGF2 EVC ICAM1 NSRP1 BDKRB1
MAFB AATF SOWAHC CDC20 IFRD1 BAZ1B NOLC1 ZNFX1 MANF H4C15 HSPE1 DNAJC7 SYCP2 HNRNPU DTX3 ATP2B1 DUSP6 MYO10 MAFK LIMS2 PRDM1 FRAS1 LCMT2 RDH13 NIPAL1
HNRNPR CDC6 RBBP6 SAMD9 CYP1B1 PNN ST3GAL1 LAMB3 SETD1B IL7R HNRNPD GCLM SACK1G INSYN2B PES1 TNIP3 NOL9 SLC2A1 PLAU CPOX GTPBP4 H3-7 PLCB4 CHST11 COL12A1
SRRT SLC4A2 MACF1 RELL1 CYGB SLK DPYSL3 AKAP17A FBXL6 CD47 HSPH1 B3GNT5 HNRNPM IL1B TGFBI DNAJA1 ZC3HAV1L FXYD5 MYL9 TLL2 SLC7A1 SRCAP RBM47 ARL10 SUPT16H
BCL9L PKN1 CATSPERT FZD1 RAI14 MKI67 RASA3 ALPK2 RBM15 ACTN1 MAP7D1 MUL1 SLC43A3 KMT2A HIC1 RNF40 GPR68 HSPA5 HYI GPAT3 VSTM1 PHC2 SMC1A FERMT1 DNAJB11
LITAF ADPRHL1 CDCA8 MBNL3 DUSP7 KMT2D SSTR1 CTCF PM20D2 TMOD3 MMP2 MPHOSPH10 PVR HTRA1 DDX56 LYPD6 MYBL2 MMP14 FZD8 POU3F3 ZNF142 PKP3 PYDC1 RHOB PLEKHA7
SLC22A4 EPHB2 ABCC1 CAP1 CEMIP2 TFEC TES EWSR1 GRWD1 PDLIM7 PTGS2 TP53 CEBPB TOP2A RNF182 NLRP3 HNRNPAB AIRIM KTI12 HYOU1 CANX H2BC13 ZWINT ATAD5 NOL8
NASP SCARB1 FNDC3B ODAPH DKC1 POLR1A ITPRIP CTPS1 HM13 CD44 EPB41L1 TDRP GPATCH4 H2BC14 HSPD1 PMM2 KRT81 KLF5 XRCC2 WWC1 UTP14A BAG3 METRNL PEG10 BRCA1
SP6 TPM1 LRIF1 TERT MCMBP KPNB1 ITGA2 HOXA1 PBX3 YJU2 IL6 CCDC137 GMPPB HS3ST3A1 SURF6 SMOC1 ELOA HEG1 TENT4A SLC35F2 PDZD2 IL1A MYLK U2SURP PRRC2C
TPR NFATC2 MAPDA FOXD1 HTATIP2 SERPINB2 TGFB2 ILF3 PPAN-P2RY11 CLSTN1 CPAP SUPT6H SYNCRIP CXCL1 ADRM1 FOXQ1 TCOF1 OSBP2 CNN2 ATP13A3 TVP23C-CDRT4 CSF1 PID1 BTN2A1 NUFIP2
PDCL3 HOXA11 ATAD3B COL16A1 TRMT6 ZC3H13 IER3 SRRM2 MTDH AHSA1 SRSF1 KYNU ANGPTL4 ATF5 SLC41A2 TMED5 NCOR2 PYDC5 SF3A1 DCAF4 OGFRL1 INAVA IL11 AREG TIGAR
TBX3 PSMD12 HGS RNASEH2A SMARCA4 CDC25A SUGT1 MICOS10-NBL1 EFNB2 SH3KBP1 JUN SERINC2 BCL2A1 SPMIP4 ANKRD52 SLC15A3 TMEM158 DHX15 RNF145 POM121 FLACC1 TNIP1 SEC11C GLDN BRD4
NXN MCM3 ADGRG6 H2BC3 CSF2 OAS3 EPPK1 SRF AKAP8 LARP1 CRMP1 HAS2 RSL1D1 CTSS GBGT1 ARMCX4 FBXO25 RNASE12 DDX3X KCNG1 PDK2 TGFBR1 CHD1 CHRNA1 GNPDA1
OTOG NFKBIZ MMP13 KIFC3 GPRC5A NFE2L1 UTP3 ZNF703 CDK2AP2 G0S2 KIRREL1 HSPA1B LRRC55 SERPINE1 PARP1 COL7A1 SKIL PCDH10 NUMA1 SPSB1 NOP14 ESM1 DUSP3

Down-regulated or lower (593):
ABCA8, ABCC9, ABHD14B, ABI3BP, ACAP2, ACOT13, ACSL3, ACSM5, ACTA2, ACTR2, ADAM9, ADAMTSL1, ADD3, ADGRL1, AFAP1, AGTR1, AHNAK2, AK5, AKR7A3, ALCAM, ANKRD30B, ANKRD50, ANXA2, ANXA5, AOX1,
AP2B1, AP2M1, APELA, APLP1, APOBEC3B, APOBEC3C, AREG, ARF6, ARHGAP29, ARHGAP35, ARHGEF28, ARID5B, ARL6IP5, ARPC1B, ARSJ, ARSK, ASCC3, ATP10A, ATP10D, ATP5MF-PTCD1, ATP8B1, ATP9A, AURKAIP1, BAX, BBC3,
BCHE, BEX3, BGN, BLCAP, BLVRB, BMERB1, BMP6, BNIP3L, BRI3BP, BTBD2, BTBD7, BTG1, BTG2, C11orf68, C12orf75, C14orf132, C1D, C1GALT1, C1orf54, C1QL4, C1QTNF5, C2CD2, C2orf68, CABYR, CACNG7,
CADM3, CALM3, CAMK2D, CAPNS1, CAV1, CAV2, CAVIN1, CAVIN2, CCDC106, CCDC152, CCDC85A, CCN2, CCND2, CCNG1, CCNI, CD109, CD248, CD40, CD59, CD63, CD68, CDC42, CDC42EP3, CDC50A, CDH10,
CDH11, CDK15, CDKN2A, CDPF1, CDRT4, CEMP1, CERS6, CFAP251, CFDP1, CHAC1, CHML, CHST10, CHSY3, CILK1, CITED2, CLDN11, CLDN16, CLEC3B, CLIP3, CLTC, CMTM8, CNTNAP1, CNTNAP3, COL13A1, COL1A2,
COL4A5, COPA, CPEB2, CPM, CPNE7, CPPED1, CPT1C, CRADD, CRTAP, CSDE1, CSGALNACT2, CSPG4, CTSL, CUL4B, CUL7, CXADR, CXCL5, CYBA, CYBRD1, CYTIP, DAB2, DACH2, DCAF6, DCBLD2, DCP1B,
DDAH1, DDB2, DDR2, DENND1B, DENND4C, DHCR24, DHCR7, DHX37, DKK3, DNAJB4, DNASE1L1, DSEL, DSPP, DYNC1H1, EBF1, ECI2, EEF1A1, EEF1G, EEF2, EFEMP2, EHD2, EIF1B, EIF4A2, EIF4B, ELOF1,
ELOVL4, EPHA5, EPS8, ERBIN, ERCC6, F2RL2, FABP2, FAM171B, FAM8A1, FAM90A24, FASN, FAT4, FBLN5, FBN1, FBXL16, FBXO22, FCHSD1, FCMR, FDFT1, FDXR, FEZ2, FGD4, FGF14, FGF5, FHL2,
FIGNL1, FKBP10, FKBP1B, FKBP5, FKBP7, FLT1, FMN2, FN1, FNDC10, FOCAD, FOXO3, FRZB, FTL, GABARAP, GADD45A, GANAB, GANC, GAREM2, GCNT1, GDF15, GDF5, GIPC3, GJA1, GK5, GLMP,
GLRX, GLUL, GNG12, GNS, GPD1L, GRID1, GRIN2D, GSR, GSTK1, GTF3A, H1-2, H2BC4, HADH, HADHA, HCFC1R1, HCFC2, HHIP, HMGA1, HOMER2, HOXC6, HR, HRNR, HSPB6, HTR1F, IARS1,
IARS2, IFITM2, IFITM3, IGFBP6, IGFBP7, IKZF2, INSR, IQCF3, IQGAP1, ITGA10, ITGA5, ITGAV, ITGBL1, ITM2C, ITPRIPL1, JADE1, KCNE4, KCNJ2, KCNK1, KCNK2, KCNN1, KDELR2, KDELR3, KITLG, KLF15,
KLF6, KLHL36, KLHL41, KLHL5, KRABD1, KRTAP1-5, KRTAP2-3, LAMA1, LAMP2, LANCL1, LDHB, LDOC1, LMO7, LNPK, LOX, LOXL1, LPAR1, LPCAT3, LRATD2, LRRC8B, LTB, LTBP1, LY6K, MACIR, MAGED1,
MAGED2, MAMDC2, MAN1A1, MAP3K20, MAP3K7, MAPK8IP3, MBNL1, MCCC1, MDM2, METAP2, METTL5, METTL9, MIOS, MMP1, MMP19, MN1, MPV17, MS4A10, MSMO1, MTIF3, MTPN, MUSK, MVP, MYCBP2, MYO6,
MYOF, MYOZ2, MYPN, NAALADL1, NAGA, NAP1L1, NBEAL1, NDNF, NEDD9, NEGR1, NFIX, NFXL1, NID1, NIPSNAP1, NNT, NOMO1, NOMO2, NPAS2, NPDC1, NPIPA8, NQO1, NR2F1, NR2F2, NRDC, NTN4,
NUDT16, OAT, OGT, OLFML3, OPN3, OR10A3, OSTF1, OXTR, PAMR1, PCDH18, PCDHB13, PCDHGA10, PCDHGA12, PCDHGB2, PCDHGB7, PCGF5, PCOLCE, PDE1A, PDGFRA, PEPD, PGM1, PHETA2, PHGDH, PHLDA3, PJA2,
PLAG1, PLGLB2, PLPP3, PNKD, PNRC1, POLR3GL, PPARG, PRAF2, PRAG1, PREX1, PRKDC, PRR16, PRR36, PRRX1, PRSS12, PSG5, PSMA7, PTGER2, PTGS1, PTK7, PTN, PTX3, PUS7L, PYCR1, PYGB,
PYGL, QPRT, QSOX1, RAB13, RAB30, RAC2, RAP2B, RASIP1, RBM42, RBMS3, RCCD1, RCN3, RGCC, RGS4, RIMBP3, RND2, RNF130, RNF150, RNF41, RNPEPL1, RPL11, RPL12, RPL13A, RPL15, RPL26,
RPL3, RPL4, RPL6, RPL7, RPLP0, RPS15A, RPS17, RPS19, RPS2, RPS24, RPS27A, RPS27L, RPS6KA2, RRAS, RRAS2, RRM2B, RSRP1, RTL8C, SAMTOR, SCAMP1, SCARA3, SCCPDH, SCD, SCD5, SCGB1D1,
SCN9A, SCOC, SCUBE3, SDCBP, SEC14L1, SEC14L5, SEC23A, SEC31A, SENP7, SEPTIN11, SERINC1, SERPINA5, SERPINB7, SERPING1, SESN2, SFTPA2, SH3BGRL, SH3BGRL3, SHC1, SHISA9, SHROOM3, SIKE1, SIX1, SIX4, SLC16A4,
SLC1A1, SLC25A1, SLC38A2, SLC39A10, SLC44A1, SLC44A2, SLC67A1, SLIT2, SLITRK5, SMARCA1, SNAI2, SNRPN, SOCS2, SORT1, SOS1, SPARC, SPATS2, SPDYE6, SPON2, SPRED1, SPTAN1, SREBF2, SRGN, SRP9, SRR,
SSB, SSC5D, STARD13, STOM, STXBP5, STXBP6, SUCLG2, SULT1B1, SULT1E1, SUSD5, SV2A, TAGLN2, TASOR, TBC1D4, TBC1D8B, TCEAL4, TCEAL6, TCEAL9, TCF12, TENT5A, TFAP2A, TFPI, TGFB1, TIMP1, TIMP3,
TIPARP, TLR4, TMED7-TICAM2, TMEFF2, TMEM100, TMEM106B, TMEM109, TMEM123, TMEM230, TMEM243, TMEM263, TMEM42, TMEM47, TMSB4X, TNFRSF10B, TNPO1, TOM1L1, TOX, TPGS2, TPTE2, TRAK2, TRAM1L1, TRAPPC9, TRHDE, TRIM22,
TRIM5, TRNP1, TRPM3, TRPV2, TSC22D1, TSPAN5, TTC3, TTPAL, TUBA1A, TUSC1, TXNIP, UBC, UBL4A, UGDH, UHRF2, USP48, VAT1L, VGLL3, VKORC1, VPS13C, WDFY1, WNK4, XPR1, YIF1A, YIPF3,
ZBTB41, ZC3H6, ZCCHC18, ZEB1, ZEB2, ZFHX4, ZFP36, ZG16B, ZKSCAN7, ZMAT3, ZNF14, ZNF141, ZNF415, ZNF493, ZNF518B, ZNF575, ZNF699, ZXDB

Set: GSE168097 3 V 2 EPINEPHRINE HUMAN
Study: GSE168097
